Organism: Homo sapiens
Source: Harmonizome dataset LINCS L1000 CMAP CRISPR Knockout Consensus Signatures
Set type: gene perturbation
Association: gene-gene associations by differential expression of gene A following perturbation of gene B
Measurement: gene expression by L1000 assay

Increased expression (250):
SRGN, MT1HL1, MT1X, MT1E, MT1G, MT1H, IPO13, GSTO1, RGS4, EMX2, MAOB, GUCY2C, NNMT, GREB1, NTS, CCK, MT1F, SNCA, CNOT4, P3H2, LTF, GALNT6, SULT1C2, IL32, PRPF4,
TCN1, RHOB, MT2A, IFITM2, MMP1, ALOX5AP, DNTT, SCGB1D2, NUSAP1, SNRPG, SLC16A1, RGS2, TARP, SCGB2A1, TM9SF3, SERPINA1, TST, IFITM3, CSTA, H2AC25, FSD1, GPX1, MAT2B, CD74, PRKAR2B,
SLC1A1, CST7, SERPINB1, EVI2A, HAPLN1, RPA2, RGS10, CRIPT, NUDT2, SELENOW, RGS13, LGALS13, LINC00623, P2RX5, UGCG, S100A8, CDC20, EEF1A2, MS4A3, TCEA2, SLC2A5, DEPTOR, TXNIP, SLC15A2, TIMM22,
RAB29, MYRF, GJA1, TMEM14A, LSM1, ADAT1, ZDHHC4, TNFSF10, ITGB3, LSM4, ELANE, TCEAL2, HSBP1, NRGN, ZDHHC6, DENND2D, OLFM1, RNASE2, PPP3CB, MT1M, COX7A2L, APOBEC3G, VCAM1, RRAS2, HSPA1A,
CASP8, NDFIP1, SMS, TMSB15A, PKIG, PLP1, ADPRM, GYPC, CREG1, ILK, PODXL, IFI16, OPN3, ENO2, PDGFC, ASCC1, PAGE4, SELL, RWDD2B, CD38, SOX17, CXCL8, NDUFB5, TOR1A, SLC2A3,
EAPP, EXT1, HOXB7, ATP6V1D, PFKFB3, HOXB6, CHI3L2, PLGRKT, UBE2L6, CORO1C, MGST3, SLC6A8, ACOT9, RPL36, LSM5, SHQ1, SCN3B, PDE2A, RPL14, ATP8B4, CA11, GBE1, SP140L, COA1, RBM34,
RAB11FIP1, HACD1, HOXB2, ASH2L, ATP2B4, TNFSF9, UROS, ITGAE, ANXA3, LSM3, PLSCR1, C19orf53, MRPL33, BCL11A, PRKCQ, SLC3A1, RHOF, PSTPIP2, MAP2K5, CTSG, ALDH9A1, CCNB2, HYOU1, CAMK2N1, ORC1,
SSBP3, CLDN10, NKX3-1, HOXC10, PEX2, MUC5AC, EXOSC9, RLN1, TNNT1, PAPSS2, CAPG, STOM, RALB, IFITM1, HAUS4, MYOF, CA12, MYBL1, SAMSN1, CDKN2C, COX15, ASRGL1, SELPLG, IFI30, CD33,
CD96, AKAP7, CXCL3, TRIM22, FRG1, COX17, VSNL1, TEX10, SPCS3, PLK2, NFE2, PRC1, CD48, COQ2, SALL1, STMN4, CYREN, RAB11FIP2, TEK, CD1B, CYP17A1, CFI, SEM1, ANXA1, EPHB6,
FXYD6, ARHGEF3, CRIP2, MRPL17, ZHX2, PLAUR, GATA6, HGSNAT, TMEM14B, TFF2, LGALS8, ADGRE5, DLGAP5, UCK2, STOML2, CYTL1, ADGRE1, SAV1, DCTN3, HMGB2, AGA, CKS2, MRPL35, CALHM2, CD200

Decreased expression (250):
NEAT1, GNAS, TOX3, LIMCH1, PCDH9, AUTS2, CAST, SPINK1, FGFR3, CXCL14, TIMP3, COL14A1, FABP4, ASPN, HEATR1, PFKL, CEACAM6, AQP3, BASP1, MYO5C, ACKR3, S100P, CXADR, AKR1C2, NBPF10,
CEACAM5, AGR2, FN1, PSD3, DACH1, CDH1, PPL, SERINC5, MAP7, NOTCH1, LGR5, PLBD1, CTSK, ARHGEF40, MYH11, MFAP4, ELK3, TUBB2A, GNG11, ADGRF5, LAMA2, PCP4, LRIG1, GEM, GREM1,
WIPI1, KIT, LCP1, SOX9, NCOA2, NAV2, PDZD2, MN1, CCND2, RPS4Y1, CILP, GPX2, POSTN, SMARCA1, FBLN1, TFPI2, SERPINF1, PDGFRA, LDLRAD4, CHAC1, IGF1, LGR4, LHFPL6, SGCE, KCTD5,
EMP1, SPINT1, DNMT3A, CEL, RIPK4, CERK, GUCY1A1, PNN, PTPN13, COL16A1, COL10A1, BRD2, BAMBI, ACTG2, RASA4, PER3, ABHD3, UGT2B17, MAF, EXPH5, ATP9A, DDR2, ANGPTL2, BRD4, SORBS1,
LRRFIP1, CDH11, IL17RB, HGF, AKR1C1, GAPDH, DNAJC12, SEPTIN10, INPP5A, PDGFRL, RNF6, LAMB1, LSS, CRISP3, POU2AF1, MID1, ISLR, AOPEP, SMAD7, EML1, ST3GAL5, DCN, FRZB, FABP1, NEBL,
SFRP4, CELF2, AKAP1, NR2F1, HES1, AGAP1, DYNLL1, SMPDL3A, OLFML2B, MAPK6, THBS4, SV2C, CD99, ELF5, SLC38A1, EDNRA, CACNA1D, CDC45, KIF5B, PLS3, CHD4, COBL, ECHDC2, SNX7, BAD,
KLF13, SIRAL2, STC2, KLF5, CCNL2, SASH1, EFNB2, GOLGA8A, NUPR1, MAGED1, CANT1, DDX3X, JAG1, PRR5L, ALDH1A3, PARD3, SLIT2, ANKRD11, HIC2, HAUS2, CALCA, ABAT, LPIN1, ZFHX4, MIR22HG,
RCAN2, UPP1, FGG, DCLK1, ADD3, OGT, GYG2, CALB1, SEPTIN9, PTP4A3, SEMA4C, XIC, MKNK2, LMNA, KCTD7, OLFML2A, BTBD3, FOXF2, ZNF12, HEY1, GNA11, ACSL3, AKAP9, SERPINI1, RUNX1T1,
MLF1, GABRE, IL1RN, PKD1P1, PLXNC1, MMP12, MBL2, AP3D1, SLC26A3, PCSK1, CHKB, TCIM, KRT7, FABP5, GARS1, CRISPLD2, CDK5RAP3, WASF3, FUS, ELF1, SF3B2, SCUBE2, PDGFD, DPT, NFIB,
EPB41L3, SCNN1B, PLAGL1, MFAP5, ZNF721, COL15A1, NID2, SELENBP1, NR3C1, ZNF160, TAGLN, PITX1, SRSF4, TPBG, PER2, STC1, NCK2, PID1, ITPR3, CLUHP3, NPIPA1, KLF4, DOCK9, CAB39, PDLIM2

Gene set: SEC14L1
SEC14-like 1 (S. cerevisiae). The protein encoded by this gene belongs to the SEC14 cytosolic factor family. It has similarity to yeast SEC14 and to Japanese flying squid RALBP which suggests a possible role of the gene product in an intracellular transport system. Multiple alternatively spliced transcript variants have been found for this gene; some variants represent read-through transcripts that include exons from the upstream gene C17orf86. [provided by RefSeq, Feb 2011] (NCBI Entrez Gene Database, 6397)
Link: https://ncbi.nlm.nih.gov/gene/6397
